CPC006 A375 6H-BRD-A24054354-10.0
Homo sapiens, Enrichr library LINCS L1000 Chem Pert

Set type: genes differentially expressed after treatment with a drug or compound
Resource: https://clue.io/

Up-regulated or higher (24):
- AASS (aminoadipate-semialdehyde synthase)
- AMZ2 (archaelysin family metallopeptidase 2)
- CCDC144A (coiled-coil domain containing 144A)
- CLDN7 (claudin 7)
- DICER1 (dicer 1, ribonuclease III)
- EPS8 (EGFR pathway substrate 8, signaling adaptor)
- FLJ42627 (uncharacterized LOC645644)
- GRN (granulin precursor)
- GTF2H3 (general transcription factor IIH subunit 3)
- HSP90B1 (heat shock protein 90 beta family member 1)
- HSPH1 (heat shock protein family H (Hsp110) member 1)
- IGHM (immunoglobulin heavy constant mu)
- IL16 (interleukin 16)
- ITGB3 (integrin subunit beta 3)
- KIF5B (kinesin family member 5B)
- NPBWR2 (neuropeptides B and W receptor 2)
- NR2F6 (nuclear receptor subfamily 2 group F member 6)
- PLS1 (plastin 1)
- PMP22 (peripheral myelin protein 22)
- PNLIPRP2 (pancreatic lipase related protein 2 (gene/pseudogene))
- PTK2B (protein tyrosine kinase 2 beta)
- STIMATE (STIM activating enhancer)
- SYNGR3 (synaptogyrin 3)
- TLCD3A (TLC domain containing 3A)

Down-regulated or lower (2):
ABCE1 AGPAT4
